# Tocainide-67 mg/kg in Corn Oil-Rat-Liver-3d

Organism: Rattus norvegicus
Source: Enrichr library DrugMatrix
Set type: genes differentially expressed in rat or human cells and tissues after a compound
Resource: https://ntp.niehs.nih.gov/drugmatrix/

Up-regulated or higher (304):
A2m, Aasdhppt, Abhd8, Acox2, Acp2, Acsl4, Adi1, Adtrp, Auh, Agxt2, Ak3, Akr1c14, Akr7a3, Alb, Aldh6a1, Amfr, Ammecr1l, Ankrd13c, Apcs, Apoa1, Apoa2, Arf4, Arl8b, As3mt, Asgr1,
Atp5mf, Atp5pb, Bcas2, Bri3, Bzw1, C17h6orf62-ps1, C2, C4bpb, C9, Ca3, Canx, Cbr4, Ccl22, Ccl6, Ccnt2, Cd302, Cdc42, Cdc50a, Cdo1, Cept1, Chchd3, Chpt1, Churc1, Cideb, Cisd1,
Clp1, Clpx, Cltc, Cops9, Cp, Cpne3, Cpt1a, Cr1l, Crot, Csde1, Cstb, Cth, Cxxc5, Cycs, Cyp2c22, Cyp51, Cyp7a1, Dazap1, Ddx6, Decr1, Derl1, Desi2, Dhtkd1, Dnajb9, Dpys,
Dstn, Dusp7, Dynll2, Ebpl, Egfr, Ei24, Emc3, Enpep, Enpp2, Ephx1, Esd, Etf1, F5, Fabp7, Fads1, Fam162a, Fbxo9, Fcgrt, Fetub, Fmo1, Fmo3, Fmo5, Fth1, Fyttd1, Gdi2,
Gjb1, Gk, Glul, Gnpnat1, Grpel1, Gsta2, Gstm1, Gsta3, Gtf2h5, Hacl1, Hadh, Havcr1, Hdip1, Herpud1, Hibadh, Hmgb1, Hmgcs1, Hmgn1, Hnrnpk, Hp, Hsbp1, Hsd17b2, HSD3B, Icam1, Id2, Idi1,
Il6r, Il6st, Ivns1abp, Jade1, Kdelr2, Klf9, Kynu, Lamp1, Lamp2, Lamtor2, LOC685548, Lrpprc, Ltap1, Magt1, Marchf6, Mat1a, Mbl1, Mdh2, Micos10, Mpst, Mrfap1, Mrpl27, Mrpl43, Mrps30, Mrps7,
Mtarc2, Mtch2, Mtdh, Mtss1, Mxd4, Myd88, Myh9, Myo1b, Ndfip1, Ndufa5, Ndufb11, Ndufb5, Ndufs2, Ndufv2, Nedd8, Nfe2l2, Nfib, Nifk, Nipsnap3a, Nme2, Npm1, Nr1i2, Nudt21, Nudt4, Nupr1,
Osbpl9, Otc, P4hb, Pacc1, Paics, Palm2akap2, Papola, Pdia3, Pdpk1, Pemt, Pex19, Pfdn5, Pgcka1, Pi4k2a, Pigr, Plau, Plpbp, Plpp3, Pon1, Pon2, Ppif, Proc, Psma4, Psma6, Psme1,
Psmg1, Ptgr1, Pxmp2, Qki, Rad23b, Rbbp7, Rbis, Rbm25l1, Rbm8a, Rbp1, Rcl1, Retreg1, Retsat, Rexo4, RGD1309362, RGD1563521, RGD1564906, RGD1565157, Rida, Rnase4, Rnf128, Rnf139, Rnls, Rpl18, Rpl23,
Rpp14, Rps10, Rps19, Rps20, Rps3a, Rps6, Rps8, Rpsa, S100a13, Sc5d, Sdcbp, Sec11a, Secisbp2l, Selenof, Selenoi, Selenop, Selenow, Sephs2, Serpina10, Slc37a4, Slc38a3, Slc40a1, Slc4a4, Smim14, Snrpel1,
Snx5, Socs2, Spcs3, Spp2, Srek1ip1, Ssr3, St3gal6, Stat3, Stradb, Stt3b, Sub1, Sult1a1, Sult1b1, SULT1C1, Sult1e1, Sult2a1, Swi5, Sypl1, Tcp11l2, Thada, Timm23, Tm9sf2, Tmbim6, Tmed2, Tmed7,
Tmed9, Tmem183a, Tmem256, Tmem50a, Tpt1, Tram1, Tspan12, Tusc3, Txn1, Ube2b, Ugp2, Uqcrc2, Uqcrh, Urod, Usp18, Usp33, Usp5, Usp7, Utp3, Vdac3, Washc3, Wbp1l, Wsb2, Xirp1, Xylb,
Ybx3, Yipf4, Yipf5

Down-regulated or lower (296):
Abcb11, Abcc6, Abtb2, Acaa2, Acadvl, Acly, Acsl1, Acta2, Acy1, Adh1c, Adhfe1, Adora3, Agpat2, Ahcy, Akr1a1, Alad, Aldh3a2, Amacr, Anapc11, Anpep, Aox1, Ap2m1, Apoa5, Apoe, Arhgef19,
Asgr2, Asic3, Tat, Atf3, Atp5f1a, Atp5f1d, Atp5mc1, Atp5mc3, Atp6v0b, Avpr1a, Azgp1, Baat, Banf1, Bkgd, Bola1, Bsg, Btf3, Btg2, C1qa, C3, C4bpa, C5l1, Calm3, Capn15, Cavin3,
Cd1d1, Cd74, Ces1c, CES5, Chst10, Cisd3, Clu, Cmbl, Cmtr1, Comt, Copz1, Cox5a, Cox7b, Cpb2, Cpn1, Csrp1, Ctdsp1, Cxcl12, Cyb5a, Cyp1a2, Cyp2c11, Cyp2c6, Cyp2e1, Cyp2f4, Cyp3a18,
Cyp3a23-3a1, Cyp4f6, Dapk1, Dgat2, Dnajc3, Dnase1l3, Uox, Dnpep, Dpagt1, Dus1l, Dusp2, Ebp, Eef1b2, Ehhadh, Eif2s1, Eif5, Ephx2, Erlec1, Etfb, Ethe1, Fabp1, Fads2, Fahd2a, Fam120a, Fasn,
Fbp1, Fgb, Fos, Ftcd, G0s2, G6pc1, Gamt, Gbe1, Gc, Gcgr, Gck, Gclc, Gda, Ghdc, Glod5, Gnb1, Gnmt, Grhpr, Gstt3, Haao, Hadhb, Helz2, Hhex, Hmga2, Hrg,
Hsd17b10, Hsd17b6, Hspa5, Hspa8, Ibsp, Ier2, Inhbe, Insig2, Irf9, Isca2, Itih3, Itih4, Katnbl1, Kcna2, Kdelr1, Khk, Lage3, Lamtor1, Lcat, Ldha, Ldhal1, LOC100125365, LOC120101643, Lrp1, Macrod1,
Mag, Map2k5, Me1, Mgat1, Mgat3, Mgst1, Mif, Minpp1, Mmp2, Mrpl15, Mrpl42, Mrps23, Mrps5, Msmo1, Msrb1, Mst1, Mtarc1, Mvd, Mvk, Ncln, Ndufb7, Ndufs7, Nedd4, Ninj1, Nit2,
Nlgn2, Notch2, Nptxr, Nr1h3, Nrep, Orm1, Osgin1, Oxa1l, Pah, Papss2, Pbld1, Pccb, Pck1, Pdia4, Pecr, Pgap6, Pgls, Pgrmc1, Phb2, Phlda3, Pklr, Plbd2, Plg, Pmvk, Pnrc1,
Polr2i, Popdc2, Ppp1r3c, Prdx1, Prelid1, Prodh1, Prodh2, Prph, Psmb3, Psmb4, Psmc2, Psmc4, Psmd2, Rab11a, Rarres2, Rexo2, Rnf10, Rpl10, Rpl10a, Rpl12, Rpl39, Rpl6, Rps11, Rps15, Rps17,
Rrp7a, RT1-Da, Samm50, Scarb1, Scp2, Sdf2l1, Sdhb, Selenbp1, Septin9, Serf2, Serp1, Serpina3c, Serpina3m, Serpina3n, Serpind1, Serping1, Sert1, Shfl, Shmt2, Sigmar1, Slc19a2, Slc22a1, Slc22a18, Slc22a7, Slc25a25,
Slc27a2, Slc66a2, Slco2b1, Slpi, Smad5, Snrpb, Snw1, Sparc, Srd5a1, Ssna1, Stac3, Stard10, Stmp1, Sumo3, Tacr1, Taf11, Taldo1, Tars1, Tcp1, Tfrc, Tln2, Tm4sf4, Tmem14c, Tmem150a, Tmem176a,
Tmem205, Trir, Trpm7, Tsc22d1, Tsku, Tst, Ttn, Tubb4b, Ugdh, UGT1A6, Ugt2b15, Uso1, Vdac2, Vkorc1, Vps29, Vps51, Vrk3, Wbp2, Wdr83os, Zfp36, Zfp36l1
